# BRD-A19633847_PERHEXILINE MALEATE_HEC108_6.0_h_10.0_um

Organism: Homo sapiens
Source: Harmonizome dataset LINCS L1000 CMAP Signatures of Differentially Expressed Genes for Small Molecules
Set type: small molecule perturbation
Association: gene-small molecule associations by differential expression of gene following small molecule perturbation
Measurement: gene expression by L1000 assay

Increased expression (45):
- ACOT9 (acyl-CoA thioesterase 9)
- ATP6V1D (ATPase H+ transporting V1 subunit D)
- BIN1 (bridging integrator 1)
- CD24 (CD24 molecule)
- CDKN1C (cyclin dependent kinase inhibitor 1C)
- CLIC4 (CLIC family member 4)
- CLU (clusterin)
- CRIP1 (cysteine rich protein 1)
- CXCL13 (C-X-C motif chemokine ligand 13)
- CYP1B1 (cytochrome P450 family 1 subfamily B member 1)
- CYP51A1 (cytochrome P450 family 51 subfamily A member 1)
- DKK1 (dickkopf Wnt signaling pathway inhibitor 1)
- DUSP5 (dual specificity phosphatase 5)
- EIF4EBP1 (eukaryotic translation initiation factor 4E binding protein 1)
- FDFT1 (farnesyl-diphosphate farnesyltransferase 1)
- GABPB1 (GA binding protein transcription factor subunit beta 1)
- GPRC5A (G protein-coupled receptor class C group 5 member A)
- HACD1 (3-hydroxyacyl-CoA dehydratase 1)
- HMGCS1 (3-hydroxy-3-methylglutaryl-CoA synthase 1)
- HOMER1 (homer scaffold protein 1)
- IDI1 (isopentenyl-diphosphate delta isomerase 1)
- IGFBP6 (insulin like growth factor binding protein 6)
- IGHM (immunoglobulin heavy constant mu)
- INSIG1 (insulin induced gene 1)
- ITM2A (integral membrane protein 2A)
- LDLR (low density lipoprotein receptor)
- ME1 (malic enzyme 1)
- MSMO1 (methylsterol monooxygenase 1)
- MYC (MYC proto-oncogene, bHLH transcription factor)
- NFKBIA (NFKB inhibitor alpha)
- PHLDA1 (pleckstrin homology like domain family A member 1)
- PHYH (phytanoyl-CoA 2-hydroxylase)
- PTP4A1 (protein tyrosine phosphatase 4A1)
- RHOF (ras homolog family member F, filopodia associated)
- RRAGD (Ras related GTP binding D)
- SCD (stearoyl-CoA desaturase)
- SERPINE2 (serpin family E member 2)
- SPATS2L (spermatogenesis associated serine rich 2 like)
- SQLE (squalene epoxidase)
- SREBF1 (sterol regulatory element binding transcription factor 1)
- TNFRSF10B (TNF receptor superfamily member 10b)
- TPBG (trophoblast glycoprotein)
- TRIB3 (tribbles pseudokinase 3)
- TXNRD1 (thioredoxin reductase 1)
- XBP1 (X-box binding protein 1)

Decreased expression (22):
ORC1, 1060P11.3, RCBTB2, COLEC12, CLEC5A, SH3BGRL, LPAR6, CD1E, FGFR3, SLC7A8, EDNRA, SPON1, CD93, SCGB1D2, A2M, PAFAH1B1, RGCC, COL4A6, CD40, RGS1, COL4A5, XIST
